Organism: Homo sapiens
Source: Enrichr library LINCS L1000 Chem Pert
Set type: genes differentially expressed after treatment with a drug or compound
Resource: https://clue.io/

Up-regulated or higher (102):
CBLL1, ATXN2L, GRK6, CNPPD1, ALDH3A1, DTX2, EID1, CPNE6, PTPRC, PRKCI, CIB2, RRN3, KIF22, DOCK2, MRPL24, ASCL1, DTNA, AARS1, KLK13, ACOX1, KLKB1, TGM2, ADCY9, CAPN9, NOP14-AS1,
CNOT1, APOE, PRAMEF11, BNIP3, KLHL27, CLEC10A, IKZF4, ADGRG1, MARF1, NEU2, CDKL3, AGRN, AGER, LIMCH1, PHC1, IER3IP1, NPAS1, PTMA, TBC1D1, YIPF1, KIR3DL1, KCND2, SEC63, HEXB, DNASE2,
KDSR, MRM1, NUDT2, CCND1, ABCC3, AHCYL2, KARS1, FRZB, APOBEC3A, HTR5A, HUNK, COX7C, RAB2A, ARMC6, IPPK, MSX1, ULK2, ABR, ZNF821, ITGA2B, KRT5, HAVCR1, MLN, ARHGAP19, CPSF7,
GART, DCAF11, DPT, TG, CYP1A2, ERG, COLGALT2, DRD1, ACTL7A, ITIH4, ENTPD4, PKLR, HUS1, CAND1, IL17RC, ITGA8, AK2, COPZ1, CLDND1, IFT81, IQCC, NABP2, CLN5, PRDX3, WSB1,
RFC5, NR4A3

Down-regulated or lower (141):
- ABCF1 (ATP binding cassette subfamily F member 1)
- ACAA1 (acetyl-CoA acyltransferase 1)
- ACADL (acyl-CoA dehydrogenase long chain)
- ACTB (actin beta)
- ADH5 (alcohol dehydrogenase 5 (class III), chi polypeptide)
- ADM (adrenomedullin)
- AKT3 (AKT serine/threonine kinase 3)
- ALOX12 (arachidonate 12-lipoxygenase, 12S type)
- ALX3 (ALX homeobox 3)
- AMACR (alpha-methylacyl-CoA racemase)
- AMDHD2 (amidohydrolase domain containing 2)
- ANGPTL2 (angiopoietin like 2)
- ANKRD10 (ankyrin repeat domain 10)
- ANKRD36BP2 (ankyrin repeat domain 36B pseudogene 2)
- ANO2 (anoctamin 2)
- AOC4P (amine oxidase copper containing 4, pseudogene)
- APEH (acylaminoacyl-peptide hydrolase)
- AQP1 (aquaporin 1 (Colton blood group))
- AQP4 (aquaporin 4)
- ARHGAP25 (Rho GTPase activating protein 25)
- ARIH2 (ariadne RBR E3 ubiquitin protein ligase 2)
- ARL1 (ARF like GTPase 1)
- ARPC2 (actin related protein 2/3 complex subunit 2)
- ARSL (arylsulfatase L)
- ASB1 (ankyrin repeat and SOCS box containing 1)
- ASGR2 (asialoglycoprotein receptor 2)
- ASIC2 (acid sensing ion channel subunit 2)
- ASPH (aspartate beta-hydroxylase)
- ASPN (asporin)
- ATG9A (autophagy related 9A)
- ATP2B1 (ATPase plasma membrane Ca2+ transporting 1)
- BABAM2 (BRISC and BRCA1 A complex member 2)
- BCR (BCR activator of RhoGEF and GTPase)
- BHLHE40 (basic helix-loop-helix family member e40)
- BHMT (betaine--homocysteine S-methyltransferase)
- BSPRY (B-box and SPRY domain containing)
- BTG3 (BTG anti-proliferation factor 3)
- CA4 (carbonic anhydrase 4)
- CALM1 (calmodulin 1)
- CARMIL1 (capping protein regulator and myosin 1 linker 1)
- CASP10 (caspase 10)
- CASP3 (caspase 3)
- CCHCR1 (coiled-coil alpha-helical rod protein 1)
- CCL5 (C-C motif chemokine ligand 5)
- CCN2 (cellular communication network factor 2)
- CCNG2 (cyclin G2)
- CCR2 (C-C motif chemokine receptor 2)
- CCR9 (C-C motif chemokine receptor 9)
- CD6 (CD6 molecule)
- CEACAM1 (CEA cell adhesion molecule 1)
- CENPC (centromere protein C)
- CHI3L1 (chitinase 3 like 1)
- CLDN7 (claudin 7)
- COL9A2 (collagen type IX alpha 2 chain)
- COPS7A (COP9 signalosome subunit 7A)
- CPSF1 (cleavage and polyadenylation specific factor 1)
- CREB3L1 (cAMP responsive element binding protein 3 like 1)
- CTF1 (cardiotrophin 1)
- CTRL (chymotrypsin like)
- CYLD (CYLD lysine 63 deubiquitinase)
- CYP27B1 (cytochrome P450 family 27 subfamily B member 1)
- CYP2A7 (cytochrome P450 family 2 subfamily A member 7)
- DAXX (death domain associated protein)
- DCAF8 (DDB1 and CUL4 associated factor 8)
- DDX3X (DEAD-box helicase 3 X-linked)
- DDX4 (DEAD-box helicase 4)
- DIAPH1 (diaphanous related formin 1)
- DICER1 (dicer 1, ribonuclease III)
- DMAC2L (distal membrane arm assembly component 2 like)
- DNAI2 (dynein axonemal intermediate chain 2)
- DNAJA3 (DnaJ heat shock protein family (Hsp40) member A3)
- DNAJC2 (DnaJ heat shock protein family (Hsp40) member C2)
- DNAL4 (dynein axonemal light chain 4)
- EDNRB (endothelin receptor type B)
- EGFR (epidermal growth factor receptor)
- EHMT1 (euchromatic histone lysine methyltransferase 1)
- ELAC1 (elaC ribonuclease Z 1)
- ELF5 (E74 like ETS transcription factor 5)
- EML3 (EMAP like 3)
- EZH1 (enhancer of zeste 1 polycomb repressive complex 2 subunit)
- FAM149B1 (family with sequence similarity 149 member B1)
- FGFR1 (fibroblast growth factor receptor 1)
- FNBP1 (formin binding protein 1)
- FOXC2 (forkhead box C2)
- FTCD (formimidoyltransferase cyclodeaminase)
- FUT3 (fucosyltransferase 3 (Lewis blood group))
- FZD8 (frizzled class receptor 8)
- GHITM (growth hormone inducible transmembrane protein)
- GJB1 (gap junction protein beta 1)
- GNG11 (G protein subunit gamma 11)
- GNPDA1 (glucosamine-6-phosphate deaminase 1)
- GUF1 (GTP binding elongation factor GUF1)
- GYS1 (glycogen synthase 1)
- GZMH (granzyme H)
- HDAC6 (histone deacetylase 6)
- HDGFL3 (HDGF like 3)
- HFE (homeostatic iron regulator)
- HROB (homologous recombination factor with OB-fold)
- HS3ST1 (heparan sulfate-glucosamine 3-sulfotransferase 1)
- HSD17B11 (hydroxysteroid 17-beta dehydrogenase 11)
- HSP90AB1 (heat shock protein 90 alpha family class B member 1)
- HSPH1 (heat shock protein family H (Hsp110) member 1)
- IARS2 (isoleucyl-tRNA synthetase 2, mitochondrial)
- IGHM (immunoglobulin heavy constant mu)
- ITGB3BP (integrin subunit beta 3 binding protein)
- JADE2 (jade family PHD finger 2)
- JMJD6 (jumonji domain containing 6, arginine demethylase and lysine hydroxylase)
- JPT2 (Jupiter microtubule associated homolog 2)
- KHDC4 (KH domain containing 4, pre-mRNA splicing factor)
- KLHL21 (kelch like family member 21)
- LPGAT1 (lysophosphatidylglycerol acyltransferase 1)
- MAP2K5 (mitogen-activated protein kinase kinase 5)
- MAPKAPK2 (MAPK activated protein kinase 2)
- MELK (maternal embryonic leucine zipper kinase)
- MTERF3 (mitochondrial transcription termination factor 3)
- NNT (nicotinamide nucleotide transhydrogenase)
- NREP (neuronal regeneration related protein)
- NUP93 (nucleoporin 93)
- OSGIN1 (oxidative stress induced growth inhibitor 1)
- OXA1L (OXA1L mitochondrial inner membrane insertase)
- P4HTM (prolyl 4-hydroxylase, transmembrane)
- PPP1R17 (protein phosphatase 1 regulatory subunit 17)
- PSIP1 (PC4 and SRSF1 interacting protein 1)
- PSMA7 (proteasome 20S subunit alpha 7)
- PSPH (phosphoserine phosphatase)
- PTK2B (protein tyrosine kinase 2 beta)
- PTPRK (protein tyrosine phosphatase receptor type K)
- RAB11B (RAB11B, member RAS oncogene family)
- RAB11FIP2 (RAB11 family interacting protein 2)
- RECK (reversion inducing cysteine rich protein with kazal motifs)
- RPN1 (ribophorin I)
- SESN1 (sestrin 1)
- SGCB (sarcoglycan beta)
- SH3BP5 (SH3 domain binding protein 5)
- SKIC2 (SKI2 subunit of superkiller complex)
- STAT5B (signal transducer and activator of transcription 5B)
- TCERG1 (transcription elongation regulator 1)
- TMCO1 (transmembrane and coiled-coil domains 1)
- WASHC5 (WASH complex subunit 5)
- YJU2 (YJU2 splicing factor homolog)
- ZNF586 (zinc finger protein 586)

Gene list: CPC004 A375 6H-doxorubicin-10.0
